Turner Syndrome C0041408 mouse GSE1606 sample 218
Mus musculus, Enrichr library Disease Perturbations from GEO

Study: GSE1606
Set type: genes differentially expressed in disease samples or models against controls
Resource: http://www.ncbi.nlm.nih.gov/geo/

Up-regulated or higher (271):
Gpc1, L1cam, Mff, Akr1a1, Pabpn1, Tradd, Zmynd11, BC094435, Yipf3, Rnf10, Ptms, Sox4, Actr3, Tuba4a, Ubp1, Ufd1, Rabac1, Selenot, Rps18-ps6, Rps15a, Rpl19, Thra, Pafah1b2, Bcat1, Trmt1,
Cnpy2, Dmtn, Hsp90ab1, Rpl10, Idh1, Sdhd, Mcrs1, Pla2g12a, Ywhag, Eef2, Ncdn, Lamp1, Rsl24d1, Rpl3, Bin1, Atp5if1, Nsf, Map1lc3b, Rnasek, Crmp1, Snrpa, Pgrmc1, Mt3, Rsu1, Brk1,
Slc1a4, Foxg1, Dcx, Stam, H3f3b, Dusp2, Nop10, Romo1, Atxn10, Pea15a, Gm3724, Plekhb2, Calm1, Ppp1cc, Mef2d, Pgam1, Btf3, Nisch, Hint1, Mat2a, Psmb2, Rbm39, Uqcrq, Rps28, Neurod6,
Polr2g, Pcbp4, Thbs3, Ctnnd2, Stmn4, Tef, Pfn2, Hmgb3, Rps17, Itm2c, Rpl36, Acin1, Stom, Cox7a2, Gng3, Atxn7l3, Snrpd2, Arl2bp, Ap2b1, Bud31, Ndufb9, Apbb1, Tcf4, Tpi1, Rps16-ps2,
Arf5, Psmd8, Ptprs, Eef1a1, Nudt19, Socs2, Rpl34, Cdc37, Septin7, Uba1, Mllt11, Tssc4, Ptma, Tuba1c, Gng2, Elavl3, Septin9, Hdgf, Psmd3, Stub1, Cdk16, Nsg2, Gnb2, Ly6c1, Fscn1,
Tcea1, Bex4, Tmsb10, Banf1, Cox7c, Psd, Nell2, Nnat, Sdhc, Ppa1, Grcc10, Snrpb, Dctn3, Midn, Rpl21, Rps11, Alad, Htra2, Myog, Zmiz2, Gtf2h1, Pkm, Prpf6, Surf2, Rpl6,
Cln8, Rps23, Gm15772, Tro, Ndufc1, Vsnl1, Arl6ip1, Txnl4a, Pla2g10, Ogdh, Spag7, Srsf2, Gfpt2, Kif1a, Rxrb, H2-T13, Syt5, Ppp1r14b, Tmem259, Hmgn1, Znrd2, Calm3, Rps27a, Zcrb1, Ndufs5,
Dync1i1, Ptov1, Bnip3l, Rack1, Pura, Jund, Aco2, Cog6, Ndufa7, Gdi1, Rps3a1, Cox5b, Ubr4, Eif3c, Snu13, Akr7a5, Rtn3, Dscaml1, Dync1h1, Eif1, Plk2, Hbb-b1, Ralbp1, Cct4, Tmem160,
Grina, Gm6570, Ndufb11, Fkbp8, Mrpl30, Psma2, Rps7, Ctps1, Ndufv1, Gabarapl1, Hspa9, Tspan7, Meg3, Aimp1, Ap1m1, Ckb, App, Bzw2, Pomp, Fkbp1a, Tia1, Uqcc1, Fam98a, Tff1, Ptp4a1,
Ly6h, Aldoc, Zwint, Rpl22, Jtb, Efnb2, Hsbp1, Sumo3, Nicol1, Rpl8, Selenoh, Gabbr1, Cfl1, Hba-a1, Csde1, Slc35b1, Palm, Ube2r2, Tmem223, Cacnb3, Rbbp7, Mob2, Phpt1, Dlx1, Anapc5,
Mapk8ip1, 2210016L21Rik, Rnf167, Eif4a2, Ndrg4, Rpl28, Trafd1, Eml5, Drg1, Rnf141, Rpl18, Stmn1, Mt2, BC026585, Efnb3, Ube2m, Ypel3, Npdc1, Gm10221, Cript, Pcsk1n

Down-regulated or lower (329):
2410018L13Rik, 2610042L04Rik, 9530068E07Rik, Aamp, Acta1, Actb, Actg1, Actr2, Agap1, Ago2, Aifm1, Alb, Aldoa, Anp32e, Anxa5, Ap1s1, Apoe, Arf1, Arf4, Arfgap2, Arglu1, Arih1, Arpc4, Astn1, Atox1,
Atp5c1-ps, Atp5f1a, Atp5f1e, Atp5mk, Atp6v0b, Azin1, B2m, B4galt1, Basp1, Bsg, Camk2b, Cbx5, Ccni, Cd24a, Cd47, Cd63, Cd81, Cd99, Cdkn1c, Cdsn, Celf4, Chchd10, Chchd3, Chd4, Chl1,
Clic4, Clk1, Clta, Cmpk1, Cnbp, Cntn1, Col1a1, Col4a1, Col4a2, Cops9, Cox6a1, Cox6c, Cpe, Csnk1a1, Cstb, Ctnnb1, Cyc1, D430019H16Rik, Dbi, Dcn, Ddah2, Ddit4, Ddx5, Dhx36, Dipk1b,
Dlg4, Dnaaf10, Dnaja1, Dnaja3, Dnajb6, Dnm1l, Dpp6, Dstn, DXErtd242e, Dync1i2, Dyrk1a, Edem3, Eif2s3x, Eif3m, Eif4g2, Eno1b, Epn1, Epn2, Erdr1x, Ewsr1, Exosc7, Fxyd1, Rufy3, Fyn, Gap43,
Gas5, Gja1, Glo1, Glud1, Gm11353, Gm11847, GM19491, Gm4354, Gm5643, Gm7426, Gm9292, Gng5, Gpi1, Gpm6b, Grb2, Gsk3a, Gtf2i, Gucy1b1, H19, H2ac6, H2az1, H3f3a, Hbb-b2, Hccs, Hdac2,
Higd2a, Hk1, Hmgn2-ps1, Hnrnpa2b1, Hnrnph1, Hnrnpk, Hpcal1, Hsd3b7, Hsp90aa1, Hspa5, Hspd1, Hsph1, Hypk, Id4, Igfbp2, Igsf10, Ina, Inpp4a, Inppl1, Itgb1, Itm2b, Kat2a, Kcnk1, Kitl, Kmt2e,
Laptm4a, Dld, Lgals1, LOC674800, Lrrc58, Lypla2, Map1s, Mapre2, Mapt, Marchf6, Marcks, Marcksl1, Matr3, Max, Pcm1, Med27, Mir686, Mlf2, Morf4l2, Mprip, Mrfap1, Msl1, Psap, Mtpn, Myadm,
Nav2, Ncan, Ncor1, Ndfip1, Ndn, Ndufa11, Ndufa5, Ndufb5, Nucleolin, Nudt3, Oga, Pcbp1, Pcbp2, Pcdhga10, Pds5a, Peg3, Pfkl, Pgk1, Pisd, Pja1, Pkia, Plat, Plk3, Plrg1, Pold2,
Polr2f, Ppdpf, Ppia, Ppib, Ppp1cb, Ppp1r21, Prdx5, Prepl, Prkar1a, Prkar1b, Prnp, Psat1, Psma3, Psmb3, Psmc2, Psmc6, Psmd11, Ptgds, Ptpn9, Ptprz1, Pum2, Qki, Rab10, Rab5c, Rac1,
Ran, Ranbp1, Rap1gap, Rap1gds1, Rars1, Rbm3, Rbm42, Rbx1, Rdh11, Rer1, Resp18, Rhob, Rnaset2a, Rnf181, Rnf5, Rpl10a, Rpl23a, Rpl37, Rpl5, Rpl7, Rplp1, Rps19, Rps2, Rps24, Rps26,
Rps27rt, Rps6, Rraga, Rtraf, Sars1, Scd2, Scx, Sec13, Serinc1, Serpina1e, Serpini1, Sez6, Sf3a2, Sf3b2, Sfxn1, Skp1, Slc25a17, Slc25a4, Slc3a2, Slc6a1, Slc6a13, Smad4, Snhg11, Sox11, Spg21,
Spock1, St8sia4, Stard7, Stmn2, Strn3, Stt3b, Stx2, Tab2, Taf9-ps, Tbc1d14, Tceal9, Tcf12, Tfrc, Timm13, Tmed4, Tmem119, Tmem147, Tmod3, Tmsb4x, Tpt1, Trio, Tsc22d1, Tspyl4, Ttc3, Ttr,
Tuba1a, Tuba1b, Tubb2a, Tubb3, Tubb3-ps1, Tubb4a, Ubb, Ubc, Ube4b, Ubqln2, Uqcrc2, Vps26b, Vps4a, Vti1b, Vtn, Wdr82, Wsb2, Xist, Xpnpep1, Xpr1, Ywhaq, Zfand5, Zfp207, Zfp36l1, Zfp706,
Zic1, Zkscan1, Znhit1, Zranb2
